Organism: Mus musculus
Source: Enrichr library HDSigDB Mouse 2021
Set type: gene signatures collected for Huntington's disease research
Resource: https://www.hdinhd.org/

Genes (182):
Rexo1, Wipf3, Tmem229b, Nbas, Neto2, Rasd2, Nudt14, Igfbpl1, Tmem63c, Bhlhe23, Dscaml1, Pnkd, C1qtnf4, Dgkz, Dcaf12l2, Fkrp, Fkbp11, Cacna1e, Dgat2, Rai1, Epb41l4b, Rnf123, Anks1b, Ptpn23, Dnajc5,
Ube2t, Dennd6b, Cpne5, Kifc2, Syt7, Foxp1, Magee1, Ncs1, Igsf9b, St7, Ppp1r9b, Nat8l, Ptpn5, Trnp1, Flt4, Ttbk1, Fndc10l, Pdzd4, Fbll1, Ndufa10, Plxna2, Tle4, Ttyh3, Sptbn4, Shank3,
Pcdhac2, Fbxo16, Elapor1, Prrt1, Cacna1c, Lrrtm1, Mllt1, Dab2ip, Daglb, Efr3b, Kcnh3, Kcnk4, B4galnt4, Ctxn1, Shisa9, Tiam2, Kcnip2, Cntnap3, Neto1, Bcl11b, Pacs1, Sez6l2, Mta3, Celf5, Shisa7,
Tpbgl, Hid1, Wnk2, Ypel1, Dach2, Ppargc1b, Tmtc1, Celf4, Golt1a, St7l, Zdhhc23, Ttc9b, Slc35f3, Cdk6, Fbxl16, Chrm1, Rasl10b, Samd4b, Scrt1, Dcaf12l1, Mob3b, Dusp8, Mgat4a, Adam23, Fiz1,
Zc3h12b, Slc32a1, Mypop, Susd4, Lrrc7, Ripor1, Tatdn3, Cyth3, Plppr5, Asphd2, Obscn, Tmem204, Adcy5, Ncdn, Pwwp2b, Rps6ka6, Insyn1, Zfyve28, Pitpnm2, Ap2a1, Znrf1, Kif5a, Sema6b, Stau2, Erich3,
Dok6, Yjefn3, Gfm2, Acap3, Ap1m1, Tbcd, Fbxl18, Rspo4, Sowaha, Rabl6, Prkcg, Brsk2, Svip, Spatc1l, Cplx1, Lhfpl4, Scn8a, Ccdc3, Arhgef7, Syt3, Stx1b, Sh2d5, Synpo, Mzt1, Lpcat4,
Onecut2, Sfpq, Cfap410, Syngap1, Scamp4, Inf2, Apool, Glyctk, Clip3, Agap2, Relch, Rab11fip4, Marchf4, Nlgn2, Repin1, Lratd1, Panx2, Zbtb45, Sulf2, Apba1, Dpy19l2, Arhgap20, Rem2, Mbd6, Rbfox3,
Asb6, Zc3h18, Lrrc73, Dis3l2, Eif4e3, Chrnb2, Fhdc1

Gene set: Genes Down-Regulated In HD Grade 4 Markers In Human Caudate Nucleus (HG-U133B) GSE3790
Study: GSE3790
